# MYB OE HUMAN GSE2815 CREEDSID GENE 941 DOWN

Organism: Homo sapiens
Source: ChEA3 benchmark signatures
Content: genes that go down after a single transcription factor is knocked out, knocked down or overexpressed (GEO study)

Genes (148):
IER3, CD9, COPS5, RPS18, RPL30, TRIM16, ZYX, PLCD1, SUPT5H, MAPK6, SULT2B1, BATF, RPL38, BAMBI, NUCKS1, CCT3, MRPL3, RPL37A, RPL41, MDK, TNFRSF1A, CYB5R1, LOXL1, LTBR, RUSC1,
PPP2R1A, RPL21, RXRA, DHCR24, RPL23, TPD52L1, PRR11, CDC42SE1, NPM1, MAPK3, ATP1B1, RPS2, HSPB1, BCAS2, S100A14, ATP6V1F, RPL18, MORF4L2, FBL, GIPC1, ARPC5, SMARCD2, AP1B1, S100A6, YTHDF1,
CDKN1A, GATA3, RPL27A, GDF15, SNX17, SCAMP2, RPL39, NOP53, MT1E, ARMCX6, ACTG1, S100P, COX6C, CCNB1, CIRBP, MPG, CCT4, CTSL, JUNB, CDC20, CDK4, KRT8, HLA-A, RPL12, LY6E,
ZNF593, TBC1D9, KRT19, RPS17, NEU1, DAP3, TNFRSF12A, PSMD6, SNRPF, RPL23A, EEF1A1, NOP10, SERPINH1, AGR2, TRIM37, PRSS23, PTPRK, RAB25, AQP3, KRT18, ATRAID, NOL11, SNRPG, NMD3, TFF1,
COX6A1, ARPC5L, CFL1, APPBP2, RPS13, HUWE1, PPA1, RPL13A, TNFRSF21, TAF7, RPL10, RPS29, RPL34, TRIP6, TOMM6, CSTB, HMBS, UQCR10, CD63, PRPF19, RPS3, YWHAE, MALL, COX7A2, CEBPB,
H3-3B, RPL37, UGDH, MARCKSL1, KYNU, ATXN7L3B, ERH, TMEM43, FOLR1, SNTA1, RDX, SDC4, FLNA, PSAP, BEX3, SFN, SET, NOMO2, ERF, MLF2, SFXN1, CLIC1, PRPF8
